Organism: Homo sapiens
Source: Enrichr library L1000 Kinase and GPCR Perturbations
Set type: genes differentially expressed after knockdown, knockout, mutation or overexpression of the named gene
Resource: https://clue.io/

Up-regulated or higher (300):
CSN3, MAGI2, RIBC2, SMG7-AS1, COQ8B, PCDHGC3, TULP2, IST1, SLC6A20, CRYGC, CUL2, ICOSLG, SUV39H2, SOX18, MTNR1B, GARNL3, COL4A1, GABPB1, CORO7, TMOD2, OTULINL, TRIM23, HIPK3, ATAD2, PCDHGA11,
TSC22D2, SEC63, CADM4, VSX1, LAMA2, H2BC11, VAPB, SLTM, TMC7, CHRNA6, SEPTIN11, SAFB, ZNF197, CIAO3, KRIT1, PPY2P, CREBZF, NDUFA2, NCOA3, CFAP43, RPA1, ROS1, COL19A1, PBRM1, NCKIPSD,
LOXL1, KDM5B, TMEM74B, CAPN6, ZFP64, RSRC2, FOXD2, BAZ2B, LAMTOR5, HIF1A, P4HA2, CASC3, H2AC15, KIAA0232, RBM5, PSMB1, RHEB, SAP30, SOX30, IFT38, UNC5C, MTMR8, BMP3, DOCK9, LINC01963,
CALM3, OTOF, CEACAM21, IKBKB, NCAM1, SMG5, NOVA2, TF, MYB, GAD2, F2RL3, TM9SF3, LUC7L3, NIPAL2, ZBTB40, CSTF1, RBBP4, TSPAN2, NUDT7, LINC02249, MSX2, LHCGR, BRD8, ERO1B, UBA6,
SERPIND1, LPAL2, COIL, EXOSC1, CDKAL1, KEAP1, PTPN6, CHTOP, TRIM33, ALDH1A2, SPCS3, KIT, HAGH, SRSF5, PHF2, USP46, FBXW10B, GNL3LP1, EXTL1, HNRNPUL2, EGF, ZW10, CPSF4, ACTR8, MAP3K4,
C19orf73, CEP43, GALE, BTG4, RBPJ, CRBN, CREBBP, UBE2D2, ASCL2, RSBN1, ERI3, FGG, CDON, ARFGEF2, TEX15, DDX3X, SPPL2B, JPH2, RPS15A, HP, ZNF460, N4BP2L2-IT2, PIGV, ADAM30, SLF2,
SCARB1, LAMA3, TCEA2, PTH, RXFP3, IL9R, MLNR, JPT2, PPP1R7, ASIC2, CAMK4, SLC5A4, SP3P, LTK, RASL10A, GNAT2, APOE, LRRC8B, HNRNPA3P1, TNKS, KCNH1, ITGAV, PTK2B, PHTF1, KDM6A,
ANKRD26, GLRB, FOXI1, HCRTR1, RECQL4, MTUS2, LINC00472, TBC1D30, ADAM18, NAA40, IFNW1, HOXD12, KIF2A, CCT8L2, PACS1, SRPK2, HBS1L, SLITRK3, AMOT, GLRA1, GRM7, NME8, PBOV1, CEP152, AJAP1,
PLLP, NEMF, PEX5L, ZBTB1, CCP110, GHR, PTPN11, LINC00474, TRIO, C2CD3, GNA12, PRPF38B, LOC100130354, POU3F4, PKP4, INPP1, SAA3P, NIPBL, KCNJ4, CEP97, PCDHGA10, ERCC4, TNFSF18, TAF4, CYP7B1,
CEP68, FOXL1, NOS2, PPFIA2, HP1BP3, MTHFD2L, GPR32, GIPR, PKD2L2, TRPV5, ZNF484, SNAPC3, GNAT1, DNAJC8, UBE4B, ZNF276, PYGO1, KLHL23, EVI5, TGFB3, DCLK2, ELOB, STX6, GRIP1, EFNA2,
FGF3, ADAMTS20, ZMYM6, AFDN, ADAMTS8, RTF2, RPN1, PKDREJ, CASP10, LRP6, RASGRF1, PCSK6, LOC257152, RB1, CBX5, CDH7, ADCY10, DPY19L1, RPS24, PFKFB4, PFDN4, ATP9A, WDR77, LOC400084, DGKE,
ITGAE, PGM3, TAS2R10, ATP8B3, GUCY1B2, PRDM10, CHD4, PHF24, IL4, MACROH2A1, RFC1, IL1RAPL1, TCAF1, RAB22A, ADGRB3, CSN2, NRXN3, GTPBP2, CEP290, TEX11, LRRC41, ANP32A-IT1, H4C4, RGS12, SOX14

Down-regulated or lower (300):
RPS12, PPBPP2, CCDC82, AFG2B, AKT1, YIPF2, ZNF35, ZBTB7C, PROS1, SDHB, APOL5, WNT8B, JAK3, CHRD, NOL6, TPRA1, ELK1, RPS6KA6, TSPO2, CCDC85B, OCEL1, TP63, EXOG, IFNA21, FN3K,
TRIP11, RBM6, RPL41, RPL32, RIC8A, CCDC7, TSBP1, POLE3, CSK, RNASEL, EXOSC4, OCM2, SLC6A2, TBX4, IL21, ALKBH1, CBX8, TBXA2R, DNAJC4, ZNF221, GLP1R, LOC100131510, LGALS1, CABP5, BUD31,
ZNF235, TREX1, ACTL7A, ADAM29, IKZF2, CDK7, SLC9A5, PIK3R5, PROP1, IL17RC, OAZ3, HEATR1, APEX2, DNPEP, CHD5, DDX28, ZNF157, PRMT2IP, RARG, P3H3, DYRK1A, KCNJ5, SCAMP3, WDR25, PHLDB1,
AKIRIN2-AS1, GTPBP1, RPL27, CYP2C8, RNF185, CYSLTR2, GSG1, ADAMTS2, HROB, MC2R, AURKC, FARSA, CINP, PSPN, RFX3, KLF12, SLC5A7, PRPF4, ALKBH4, DIMT1, CHERP, ACOT9, TBX5, ISG20L2, PRY,
MAPK4, CTRL, CEP41, OR2S2, YJU2, HERC4, RBBP9, NPBWR2, CLDN14, NCR2, DTX2P1-UPK3BP1-PMS2P11, GPR12, ECH1, CHRM2, FAM76A, PRICKLE3, NPY2R, RPS20, WDR4, RARA, NFKB2, RPS23, TRMT1, MRPS12, SIGLEC5,
MUS81, HABP4, DHX8, SRF, TEDAR, CHRNB4, ULBP1, SPTBN4, RPS27, USH2A, UBE2D4, DEFB126, LILRA5, ACTL7B, METTL8, NR6A1, FAM186A, ADGRV1, SGCD, MUC8, POLR2L, POU6F1, SLC25A30, TCL6, HFE,
ZBTB7B, ABCD4, IKZF4, LILRB3, WDR83OS, GRPR, PRR14, TSPY1, ADAM20, FOLR3, RAB27B, MAPK1IP1L, SPACA1, TBX6, NCLN, HES2, DPY19L1P1, PRKG2, ZFR2, PACC1, OR7A17, OR7A10, PHKG2, TMEM161A, ULK4,
ARAF, CACNG5, RPS3A, TACR3, SLC12A4, ASB4, RING1, SLC38A7, SCNN1D, LOC440792, VPS33A, RPS6, PMS2P4, PSORS1C1, EYA3, EPHA1, RNF25, ZNF839, INSL6, GDPD2, GABRG3, DGCR5, KCNJ14, TNNI3K, AGFG2,
TAS2R4, CNR2, CRYBB2, FKBP15, FAM224A, RUBCN, FOXE3, SLC35F6, PLCB2, PTPN22, PCDHA2, AP4S1, H2AP, MGAT5, EIF3K, TSPAN4, HYDIN, GAL3ST4, ZNF205-AS1, HNF4A, AIPL1, ILK, BTN2A3P, AVPR1A, VAC14,
INTS15, S100G, CRHR1, LYPLA2P1, ZNF613, NDST2, GRIN2C, LOC100506571, RPL24, GPT, PELP1, PPEF1, ELAC2, SPINT3, JTB, OR2B2, NEU3, NFKBIB, CRHR2, SUPT7L, RPL7A, CCHCR1, DOCK6, INE1, DENND6B,
SAR1A, CHRNA4, DKFZP434C153, ECD, PARP1, NR2F6, INO80B, ADAM5, CETN1, MAGEB4, PSME2, LINC01711, CLTA, OR11A1, OR1E1, PKD2L1, PTGER1, ALOXE3, EBNA1BP2, CER1, HCG9, BTBD7, MPL, USP39, PEX16,
CD44, CDKL5, HADHB, HRH2, ARHGAP1, XYLB, C14ORF56, IGHG1, SCAND2P, GSN-AS1, MCF2, PTPN21, UBXN1, LTB4R, OR5I1, ABCF2, ZNF3, OR2H1, STRN, LOC51145, CCR4, ODAD2, COASY, TACO1, GDAP2

Set: FGFR4 knockdown 96h A375
